BC-87-PJ84_1uM
Homo sapiens, Harmonizome dataset NIBR DRUG-seq U2OS MoA Box Gene Expression Profiles

Dose=1uM, Urapidil, alpha1-Adrenoceptor Antagonists targeting ADRA1B (Novartis, 5639)

Link: https://pubchem.ncbi.nlm.nih.gov/compound/5639
Set type: drug perturbation
Association: gene-drug perturbation associations by differential expression of gene following drug perturbation
Measurement: gene expression by RNA-seq

Increased expression (92):
- MT1E (metallothionein 1E)
- UPP1 (uridine phosphorylase 1)
- RPL35 (ribosomal protein L35)
- PFN1 (profilin 1)
- RPLP1 (ribosomal protein lateral stalk subunit P1)
- RPLP2 (ribosomal protein lateral stalk subunit P2)
- NNMT (nicotinamide N-methyltransferase)
- RPL37 (ribosomal protein L37)
- CLIC1 (CLIC family member 1)
- TMBIM6 (transmembrane BAX inhibitor motif containing 6)
- RPS18 (ribosomal protein S18)
- TMSB10 (thymosin beta 10)
- JUN (Jun proto-oncogene, AP-1 transcription factor subunit)
- RPS15A (ribosomal protein S15a)
- RPL38 (ribosomal protein L38)
- NUPR1 (nuclear protein 1, transcriptional regulator)
- COX6B1 (cytochrome c oxidase subunit 6B1)
- RPL19 (ribosomal protein L19)
- RPL36 (ribosomal protein L36)
- TRIP6 (thyroid hormone receptor interactor 6)
- RSL24D1 (ribosomal L24 domain containing 1)
- YWHAB (tyrosine 3-monooxygenase/tryptophan 5-monooxygenase activation protein beta)
- PHB2 (prohibitin 2)
- SNRPD2 (small nuclear ribonucleoprotein D2 polypeptide)
- SLC3A2 (solute carrier family 3 member 2)
- RPS27 (ribosomal protein S27)
- RPS14 (ribosomal protein S14)
- EIF6 (eukaryotic translation initiation factor 6)
- RPS15 (ribosomal protein S15)
- RPS21 (ribosomal protein S21)
- RPS19 (ribosomal protein S19)
- RPL13A (ribosomal protein L13a)
- ATF4 (activating transcription factor 4)
- NUDC (nuclear distribution C, dynein complex regulator)
- DDAH2 (DDAH family member 2, ADMA-independent)
- RPL35A (ribosomal protein L35a)
- RPSA (ribosomal protein SA)
- CENPX (centromere protein X)
- TSC22D4 (TSC22 domain family member 4)
- BUD31 (BUD31 spliceosome associated protein)
- LRRC75A (leucine rich repeat containing 75A)
- RPL7A (ribosomal protein L7a)
- SCO2 (synthesis of cytochrome C oxidase 2)
- HSD17B10 (hydroxysteroid 17-beta dehydrogenase 10)
- RANBP1 (RAN binding protein 1)
- NOP16 (NOP16 nucleolar protein)
- RPL30 (ribosomal protein L30)
- RPL41 (ribosomal protein L41)
- NME1 (NME/NM23 nucleoside diphosphate kinase 1)
- NF2 (NF2, moesin-ezrin-radixin like (MERLIN) tumor suppressor)
- RPS9 (ribosomal protein S9)
- RPL37A (ribosomal protein L37a)
- HDGF (heparin binding growth factor)
- RPS10 (ribosomal protein S10)
- TOMM5 (translocase of outer mitochondrial membrane 5)
- RPL27 (ribosomal protein L27)
- CD63 (CD63 molecule)
- RPL26 (ribosomal protein L26)
- RPS29 (ribosomal protein S29)
- SLC1A5 (solute carrier family 1 member 5)
- TMEM205 (transmembrane protein 205)
- GSTP1 (glutathione S-transferase pi 1)
- SLC25A21 (solute carrier family 25 member 21)
- LAMTOR1 (late endosomal/lysosomal adaptor, MAPK and MTOR activator 1)
- RACK1 (receptor for activated C kinase 1)
- PSME2 (proteasome activator subunit 2)
- AKR1A1 (aldo-keto reductase family 1 member A1)
- NUDT5 (nudix hydrolase 5)
- ATG101 (autophagy related 101)
- AIMP2 (aminoacyl tRNA synthetase complex interacting multifunctional protein 2)
- PLEKHJ1 (pleckstrin homology domain containing J1)
- TMA7 (translation machinery associated 7 homolog)
- ANXA1 (annexin A1)
- PHLDA3 (pleckstrin homology like domain family A member 3)
- EIF4EBP1 (eukaryotic translation initiation factor 4E binding protein 1)
- ALKBH2 (alkB homolog 2, alpha-ketoglutarate dependent dioxygenase)
- AURKAIP1 (aurora kinase A interacting protein 1)
- UQCRH (ubiquinol-cytochrome c reductase hinge protein)
- XAGE1A (X antigen family member 1A)
- HNRNPC (heterogeneous nuclear ribonucleoprotein C)
- PAFAH1B3 (platelet activating factor acetylhydrolase 1b catalytic subunit 3)
- PYCR1 (pyrroline-5-carboxylate reductase 1)
- RAB32 (RAB32, member RAS oncogene family)
- NXT1 (nuclear transport factor 2 like export factor 1)
- POP7 (POP7 ribonuclease P/MRP subunit)
- NME1-NME2 (NME1-NME2 readthrough)
- RPL39 (ribosomal protein L39)
- MRPL13 (mitochondrial ribosomal protein L13)
- RPL29 (ribosomal protein L29)
- HMGA1 (high mobility group AT-hook 1)
- RPS7 (ribosomal protein S7)
- MT2A (metallothionein 2A)

Decreased expression (16):
- ERG28 (ergosterol biosynthesis 28 homolog)
- RRM2 (ribonucleotide reductase regulatory subunit M2)
- TPM1 (tropomyosin 1)
- TMED9 (transmembrane p24 trafficking protein 9)
- AKR7A2 (aldo-keto reductase family 7 member A2)
- CNPY4 (canopy FGF signaling regulator 4)
- KRT75 (keratin 75)
- SERPINE1 (serpin family E member 1)
- MCM3 (minichromosome maintenance complex component 3)
- KLK6 (kallikrein related peptidase 6)
- MAGED1 (MAGE family member D1)
- GSN (gelsolin)
- CALU (calumenin)
- HJURP (Holliday junction recognition protein)
- TRAPPC1 (trafficking protein particle complex subunit 1)
- CALR (calreticulin)
